Organism: Homo sapiens
Source: Enrichr library LINCS L1000 Chem Pert
Set type: genes differentially expressed after treatment with a drug or compound
Resource: https://clue.io/

Up-regulated or higher (84):
HDC, KLF3-AS1, UBE2L6, PNP, SPACA9, BNC2, GHR, NREP, CRISP1, CBFA2T2, ATP5F1D, ITIH4, CACYBP, RABL6, YKT6, NAXD, CACTIN, CCNF, MPC2, TASL, GOLGA2, CRK, ATP2A3, SFN, AGPAT5,
PPM1B, CENPC, HADHA, CA3, H2AC11, ITGB3, RARB, RPL39L, DSG2, BSPRY, KLHL26, HSPH1, AP2S1, RAB11FIP2, MCOLN1, EP400, CRISP3, IGHM, PMPCA, NR2F6, FZD7, GCAT, DBI, PSG6, BEX4,
PPP6C, DDIT4, ODR4, CLCN7, DDX4, PGRMC1, ANXA2P1, INVS, TMEM59L, ARHGAP28, DCAF11, PNLIPRP2, C2orf72, NR1H2, LMO4, ADGRB2, ITGA2B, HPRT1, APOA1, NKAPD1, GNG5, ITCH, DIPK2B, BUB1, ST3GAL6,
IDE, EDA, MELK, POU3F2, SHTN1, PMAIP1, HUNK, C6orf62, BATF

Down-regulated or lower (79):
- NCKAP1 (NCK associated protein 1)
- CCDC144A (coiled-coil domain containing 144A)
- CPNE6 (copine 6)
- IMPDH1 (inosine monophosphate dehydrogenase 1)
- HEMK1 (HemK methyltransferase 1, mitochondrial release factors N(5)-glutamine)
- MNAT1 (MNAT1 component of CDK activating kinase)
- AURKA (aurora kinase A)
- PUM2 (pumilio RNA binding family member 2)
- ATMIN (ATM interactor)
- ATP2B1 (ATPase plasma membrane Ca2+ transporting 1)
- HPCAL1 (hippocalcin like 1)
- TEAD3 (TEA domain transcription factor 3)
- CDC45 (cell division cycle 45)
- CHRNG (cholinergic receptor nicotinic gamma subunit)
- PSMG1 (proteasome assembly chaperone 1)
- APEH (acylaminoacyl-peptide hydrolase)
- DYNC2LI1 (dynein cytoplasmic 2 light intermediate chain 1)
- FOSL1 (FOS like 1, AP-1 transcription factor subunit)
- IL27RA (interleukin 27 receptor subunit alpha)
- NPHS2 (NPHS2 stomatin family member, podocin)
- TUBB6 (tubulin beta 6 class V)
- ADAM23 (ADAM metallopeptidase domain 23)
- NUP62 (nucleoporin 62)
- ANKRD2 (ankyrin repeat domain 2)
- CPNE3 (copine 3)
- CACNA1A (calcium voltage-gated channel subunit alpha1 A)
- RBM15B (RNA binding motif protein 15B)
- DNAH17 (dynein axonemal heavy chain 17)
- C5 (complement C5)
- ESRRA (estrogen related receptor alpha)
- ZNF862 (zinc finger protein 862)
- PMS2P3 (PMS1 homolog 2, mismatch repair system component pseudogene 3)
- KIFBP (kinesin family binding protein)
- CCL19 (C-C motif chemokine ligand 19)
- RAB3GAP1 (RAB3 GTPase activating protein catalytic subunit 1)
- RASA1 (RAS p21 protein activator 1)
- FOXO4 (forkhead box O4)
- DRD1 (dopamine receptor D1)
- ARHGEF16 (Rho guanine nucleotide exchange factor 16)
- GLP2R (glucagon like peptide 2 receptor)
- PTBP2 (polypyrimidine tract binding protein 2)
- TESK1 (testis associated actin remodelling kinase 1)
- DNAJC4 (DnaJ heat shock protein family (Hsp40) member C4)
- BCLAF1 (BCL2 associated transcription factor 1)
- CMPK1 (cytidine/uridine monophosphate kinase 1)
- ABCD3 (ATP binding cassette subfamily D member 3)
- FER (FER tyrosine kinase)
- ADCY9 (adenylate cyclase 9)
- JADE2 (jade family PHD finger 2)
- CLN3 (CLN3 lysosomal/endosomal transmembrane protein, battenin)
- RAB27A (RAB27A, member RAS oncogene family)
- BAD (BCL2 associated agonist of cell death)
- CD7 (CD7 molecule)
- NPHS1 (NPHS1 adhesion molecule, nephrin)
- DPYD (dihydropyrimidine dehydrogenase)
- NPM1 (nucleophosmin 1)
- BRD4 (bromodomain containing 4)
- RBM6 (RNA binding motif protein 6)
- CHMP6 (charged multivesicular body protein 6)
- H2BC8 (H2B clustered histone 8)
- JAK1 (Janus kinase 1)
- HLA-DMA (major histocompatibility complex, class II, DM alpha)
- BCR (BCR activator of RhoGEF and GTPase)
- KIAA0753 (KIAA0753)
- SLC5A6 (solute carrier family 5 member 6)
- GRID2 (glutamate ionotropic receptor delta type subunit 2)
- AP3S2 (adaptor related protein complex 3 subunit sigma 2)
- FAM149B1 (family with sequence similarity 149 member B1)
- IKBKE (inhibitor of nuclear factor kappa B kinase subunit epsilon)
- MMP2 (matrix metallopeptidase 2)
- AMDHD2 (amidohydrolase domain containing 2)
- PPP1CA (protein phosphatase 1 catalytic subunit alpha)
- HHLA1 (HHLA1 neighbor of OC90)
- ATP6V1D (ATPase H+ transporting V1 subunit D)
- DIP2A (DIP2 acetate--CoA ligase A)
- SMYD3 (SET and MYND domain containing 3)
- ASAP3 (ArfGAP with SH3 domain, ankyrin repeat and PH domain 3)
- PLS1 (plastin 1)
- ALG12 (ALG12 alpha-1,6-mannosyltransferase)

Set: CPC014 SKB 24H-r2146-10.0
